Organism: Homo sapiens
Source: Harmonizome dataset LINCS L1000 CMAP CRISPR Knockout Consensus Signatures
Set type: gene perturbation
Association: gene-gene associations by differential expression of gene A following perturbation of gene B
Measurement: gene expression by L1000 assay

Increased expression (250):
TSPAN8, DNAJA3, HSPA1A, IFI27, CFB, COL11A1, PLXNC1, IFI44L, JUP, IFI6, MX1, CXCL10, MX2, STK10, HSPA6, CD55, CASP10, CXCL11, IFIT1, SLPI, CLDN1, GATA6, SORL1, RSAD2, HMOX1,
CCL20, HSPH1, BST2, ISG15, GNAS, XAF1, PCNA, EFNA1, LGALS3BP, CXADR, CEACAM6, IFIT3, TNFRSF10B, LUM, HERC6, HMGCS1, CTSA, IFIH1, IRF7, S100A4, ARNT2, IFI44, PDE10A, GLS, ASS1,
TOX3, OAS3, MSLN, KLF5, SPINK1, CMAHP, PROM1, GCH1, NFKBIE, KLK10, BAZ2B, TFPI2, COQ8A, IRF9, CHMP4A, GREM1, ATF3, ST6GALNAC5, HOXD1, COL10A1, MYRF, RTP4, PON3, SLC39A14, AMIGO2,
SC5D, SLC38A2, LGR5, DCN, AQP3, XIC, CLIC5, TAP1, GADD45A, SHC1, TLE4, ASPN, SLC39A8, GAREM1, WWC1, FNDC3A, LIMK2, DNAJA1, HSPA2, DIPK1A, TNFAIP2, ZMYM2, WT1, HERC5, DDX42,
SPON1, TNFSF10, RRAD, OAS1, OAS2, LYPD1, ELF4, CDKN1A, PLXNB2, TMPRSS4, KRT8, ALOX5, TCIM, PPL, CLGN, INAVA, RUNX3, INHBE, AADAC, QPCT, TENT5A, C21orf91, PTGS2, MAP3K8, USP18,
PLAAT3, H2BC5, GALNT14, SP110, KLF6, CLEC2B, ZC3H12A, EPYC, DPYSL3, PFKFB3, EGFL6, FGFR2, PFKP, YY1AP1, FNDC3B, AEBP1, FRY, IL6R, ANXA3, PDZK1IP1, CFTR, IRS2, CRHBP, NOX4, NFE2L3,
FOXO1, NVL, SOX4, LY6E, OASL, SLCO3A1, USP6NL, FILIP1L, PSMA7, CSF3R, CRISPLD2, BTBD3, EPCAM, COMP, RIGI, OLR1, PERP, ORC1, MUC16, PPARG, JCHAIN, SOWAHC, NCOA2, ADAR, SLC20A1,
PELI2, ADIPOR2, AUP1, DEFB1, PKP2, SETD5, ZCCHC14, DTX4, CDH17, C3, FA2H, DMTF1, CCL8, NEU1, KRT18, LGALS4, ATP9A, MMP7, SNHG32, ABCB1, FKBP4, SP100, FRMD4B, MN1, POF1B,
MTUS1, GOLM1, SFN, PCSK5, CHAC1, CASP8, GABRE, RAP1GAP2, CHN2, PANX1, SLC44A4, MPHOSPH8, ALDH8A1, SAMD9, BPHL, STAT1, TNFAIP6, SST, RGS13, ITCH, KLK11, PIK3CD, CHST15, TCF12, PCK1,
UBR7, CXCL9, OSBPL10, NPR1, HGF, FCGR2A, LAMP1, TUFT1, IRF1, GADD45B, CNPY2, RBMS1, MGRN1, GCNT3, CILP, LIMS1, IL18, TDRD7, GDF15, KIN, PIEZO1, BRD2, TMEM59, DKK3, MALL

Decreased expression (250):
RPS4Y1, ENPP2, FAM107A, LTBP1, PLPP3, SRGN, CAV1, SIRT3, FABP7, SNAP25, SERPINA3, BNIP3, TNC, ABHD6, MAP2K6, NUDT11, NRN1, GPM6B, NTRK2, FST, ZNF589, MGP, LPAR1, ZIC1, MMP12,
CLU, LDB2, AKR7A2, LGALS1, CDCA4, FASN, LEPR, IGFBP6, SLC6A8, DNASE1L3, TMEM168, VSNL1, ECI2, BIRC5, NES, PLK1, AKR7A3, EFEMP1, ANP32E, CTSZ, MAPT, NAMPT, CDH3, CA12, DKK1,
STEAP3, OLFM1, ADI1, LPXN, CAPN6, BEX1, PITX3, TMEM158, TRPS1, SRC, CA9, SELENOP, PEG3, SDHAF3, CAV2, CBR3, WWTR1, GALNT11, LTF, TMT1A, ADK, ENO2, HOXB2, SORD, CETN2,
NRIP3, NRCAM, ATP6V0E2, SH3BGR, SCARA3, PTN, BLTP2, PTHLH, LRRN3, ARB2A, DLK1, SLC47A1, SRP72, PLTP, LYPLA1, FSTL1, PLP1, SRPX, NEBL, PAMR1, PCP4, HMGB3, RGS10, ID3, FBXW2,
COL1A2, PWP1, DCXR, PPP3CB, NNAT, UBE2N, SLC39A6, AGK, PRKAR2B, PPBP, PDP1, SOX2, SEH1L, PLCD1, KDSR, TCL1A, ABCA5, RTN2, CHI3L2, DSTN, PHKA1, COL6A3, CYBRD1, FCGBP, FAM162A,
POLE2, HSPB6, CIT, CD177, ARMCX2, ZNF423, ZNF226, SLC17A7, SUCLG2, FTO, PAK1IP1, SPCS3, EMX2, STC2, PPP1CB, CA11, GFAP, POSTN, TPM4, AQP4, MME, LMO3, CCDC85B, CD3E, SULT1B1,
HNRNPA3, GFOD3P, ACP6, CHRDL1, ANGPT1, GBE1, DLG5, PYGL, ADH5, GLUL, HAS2, CD3D, CHKB, NQO1, PRDX2, FEZ1, DAB2, F3, CLIC3, CD8A, GLIPR1, DLGAP5, PTPRN2, RAB11A, ADGRE1,
CAMK2N1, SLIT2, C2CD5, TACC1, DHDDS, CD59, ITPR1, NDRG2, STEAP1B, KLF9, CD248, BNIP3L, MEIS1, RTL8C, ATN1, MDFIC, EFHD1, NAE1, RPS6KA1, SIDT1, TMEM38B, PTP4A2, CAT, TGFBR2, ANXA6,
TAGLN3, ITM2A, DLD, RCAN1, ITGB2, MMP9, CCK, CEP15, ANO10, KCNS1, DPYSL2, BPGM, MLLT11, ABHD10, SRI, NREP, PADI2, SLC30A9, BCL2, WSB2, PIR, GJA1, SYT1, THBD, ATP1A2,
CPNE3, NUDT2, NT5DC2, NDP, LEFTY1, PSIP1, OPA1, SHISAL1, SNCAIP, HPRT1, CD9, FLOT2, PRKACA, CRTAP, METRN, STOM, PCK2, AK5, HOXC8, FAM3C, PRKDC, NEFH, ITGB3BP, ELN, PAGE4

Set: PLCE1
phospholipase C, epsilon 1. This gene encodes a phospholipase enzyme that catalyzes the hydrolysis of phosphatidylinositol-4,5-bisphosphate to generate two second messengers: inositol 1,4,5-triphosphate (IP3) and diacylglycerol (DAG). These second messengers subsequently regulate various processes affecting cell growth, differentiation, and gene expression. This enzyme is regulated by small monomeric GTPases of the Ras and Rho families and by heterotrimeric G proteins. In addition to its phospholipase C catalytic activity, this enzyme has an N-terminal domain with guanine nucleotide exchange (GEF) activity. Mutations in this gene cause early-onset nephrotic syndrome; characterized by proteinuria, edema, and diffuse mesangial sclerosis or focal and segmental glomerulosclerosis. Alternative splicing results in multiple transcript variants encoding distinct isoforms.[provided by RefSeq, Sep 2009] (NCBI Entrez Gene Database, 51196)
Link: https://ncbi.nlm.nih.gov/gene/51196
